Organism: Mus musculus
Source: Enrichr library HDSigDB Mouse 2021
Set type: gene signatures collected for Huntington's disease research
Resource: https://www.hdinhd.org/

Genes (818):
Abca5, Abce1, Abhd18, Abi2, Acadsb, Acp1, Acsl4, Actn2, Actr10, Actr2, Adam22, Adam32, Adat2, Adcyap1, Adgrb3, Ado, Afg3l2, Agfg1, Agk, Ahi1, Aimp2, Akap11, Akap6, Akt3, Aldh1a3,
Alkbh8, Amn1, Anapc1, Ank2, Ank3, Ankrd13c, Ankrd31, Ap1s3, Api5, App, Appl1, Arel1, Arfgef1, Arhgap20, Arih1, Ark2c, Arl1, Armc10, Armc2, Armcx3, Armcx4, Armcx5, Arsb, Ash1l, Ash2l,
Aste1, Atad1, Ate1, Atf6, Atg14, Atg2b, Atl1, Atmin, Atp2a2, Atp5pb, Atp6v1g2, Atp9a, Atr, Atrn, Atxn10, Atxn7l3b, Avl9, Azi2, Azin1, B4galt6, Bbof1, Bbs4, Bbs7, Bcat1, Bdnf,
Bdp1, Bex6, Bfsp1, Bicral, Bmp2k, Bpgm, Bpnt2, Braf, Brcc3, Brwd1, Btbd8, Btf3l4, C2cd5, Cacnb4, Cacul1, Calm1, Caln1, Camk4, Camta1, Cap2, Caps2, Carf, Casd1, Ccdc14, Ccdc148,
Ccdc171, Ccdc43, Cckar, Ccnh, Ccpg1, Ccsap, Ccser2, Cd200, Cd47, Cdc27, Cdc40, Cdc50a, Cdc5lrt1, Cdh8, Cdkl2, Cdkl5, Cep170, Cep41, Cep68, Cep83, Cfap263, Cfap69, Chd6, Chm, Chml,
Chmp5, Chrm2, Cip2a, Cirbp, Cistr, Ckap5, Clasp2, Clcn3, Clock, Cltc, Cmss1, Cntnap2, Coa7, Cog6, Col12a1, Col19a1, Col25a1, Cox10, Cox11, Cox15, Cox18, Cplane1, Crbn, Crppa, Cryzl1,
Csnk2a1, Cul2, Cul5, Cyb561d2, Cyrib, Dclk1, Dctn4, Ddhd1, Ddhd2, Ddx42, Dgki, Dhfr, Dhx36, Dhx57, Diras2, Dis3, Dlat, Dld, Dlg2, Dlgap1, Dmac1, Dmac2l, Dmxl1, Dmxl2, Dnajb7,
Dnajc10, Dnajc16, Dnajc18, Dnajc27, Dnajc6, Dnm1l, Dnm3, Dock3, Dock4, Dok6, Dop1a, Dpp8, Drosha, Dscc1, Dtwd2, Dubr, Dus4l, Dusp4, Dync1i1, Dync1li1, Dync2li1, Dzank1, Dzip3, Eaf1, Ecd,
Ecpas, Eef1akmt2, Eef2kmt, Efcab10, Efcab6, Eid2b, Eif4e, Eif4e3, Eif4g3, Eif4h, Elovl6, Enoph1, Entpd5, Epb41l3, Epha5, Epm2aip1, Eps15, Ercc6l2, Eri2, Erich3, Erlec1, Exoc1, Exoc6b, Exoc8, Exog,
Fabp1, Fam47e, Fam98b, Fancd2, Fancm, Far2, Farsb, Fastkd2, Fbxl22, Fbxo16, Fbxo22, Fbxo25, Fbxo36, Fbxo38, Fbxo9, Fbxw2, Fignl1, Fktn, Frmpd4, Fry, Fstl5, Fto, Gabpb1, Gabra6, Gabrb2,
Gabrg3, Gad1, Gad2, Galnt11, Galnt13, Gart, Gas7, Gdap1, Gen1, Gfm1, Glt8d1, Gmps, Golt1b, Gpalpp1, Gpcpd1, Gphn, Gpr135, Gpr137c, Gpr149, Gpr158, Gpr61, Gprasp1, Grik2, Gsap, Gsk3b,
Gstcd, Gtf2h1, Gtf2h3, Gtf2h5, Gtpbp10, Guf1, Hace1, Hacl1, Hapln1, Hbs1l, Hdhd2, Heatr5b, Hectd1, Hectd2, Hecw2, Herc1, Hivep2, Hlcs, Hltf, Hmg20a, Hmgcll1, Hmgcs1, Hs6st2, Hsd17b12, Hspa14,
Htr4, Ibtk, Ica1, Ica1l, Ice1, Ift27, Ift38, Ift52, Ift70a2, Immt, Impact, Ipp, Irak1bp1, Itfg1, Itpr1, Jazf1, Katnal1, Kbtbd6, Kbtbd7, Kcnab1, Kdm4d, Khdrbs1, Kif20b, Kif21a, Kif3a,
Kifbp, Klhdc1, Klhl42, Kpna1, Kras, Krit1, Kyat3, L2hgdh, L3hypdh, Lancl1, Lancl2, Laptm4b, Larp1b, Larp4b, Lekr1, Lig4, Lin54, Lmbr1, Lmln, Lnp1, Lnpk, Lonp2, Lpgat1, Lrp11, Lrp12,
Lrpprc, Lrrc17, Lrrc39, Lrrc40, Lrrc49, Lrrc7, Lrrc8b, Lrrtm3, Ltn1, Luc7l2, Lyrm2, Lyrm7, Magi1, Magi2, Magi3, Mak16, Mal2, Map10, Map2, Map3k13, Mapk6, Mapk8, Mapk9, Mapkapk5, Mapre2,
Mbd4, Mbd5, Mblac2, Mbtps2, Mcm4, Me2, Med14, Med29, Med7, Mfn1, Mfsd6, Mfsd8, Micu3, Miga1, Mindy3, Mppe1, Mpv17l, Mrpl3, Mrpl30, Mrpl32, Mrps16, Mrps25, Mrps27, Mrps30, Msh2,
Msh3, Mtbp, Mtch2, Mtmr4, Mtmr6, Mtmr7, Mtmr9, Mtpap, Mtr, Mtrex, Mtx3, Mycbp2, Myef2l, Mylk2, Myo5a, Mysm1, Myt1l, Naa35, Nae1, Naf1, Nalcn, Nav3, Nbea, Nbn, Ndfip1,
Ndufa5, Ndufa9, Ndufs1, Nek10, Nemp2, Neto1, Neu3, Nf1, Nhlrc3, Nif3l1, Nlgn1, Nln, Nmnat2, Norad, Npat, Nr2c2, Nrep, Nrn1, Nrsn1, Nrxn3, Nsun3, Ntn4, Ntpcr, Nudt21, Nup133,
Nup155, Nup93, Odf2l, Ogfod1, Ola1, Olfm3, Opa1, Orc3, Ostn, Otogl, Oxct1, Oxnad1, Pafah1b1, Paip2, Pank3, Parp2, Parpbp, Pate2, Pbx1, Pcdha1, Pcdha3, Pcdhac1, Pclo, Pcp4l1, Pcsk1,
Pcyox1l, Pdcd6, Pdcd6ip, Peg3, Phf20l1, Phf7, Phkb, Pias2, Pik3c3, Pik3r1, Pik3r4, Pja2, Plaa, Plag1, Plcb1, Plcl2, Plekhb2, Plekhm3, Plg, Plk4, Plpp6, Plppr4, Plrg1, Plxnc1, Pms2,
Polr3b, Polr3f, Ppcs, Ppef1, Ppfia2, Ppip5k2, Ppm1h, Ppm1l, Ppp1r2, Ppp2r2b, Ppp6c, Ppwd1, Prap1, Prepl, Prkaa1, Prkacb, Prkag1, Prkar1a, Prkci, Prkcz, Prlhr, Prmt6, Prps2, Prune2, Psd3,
Psip1, Psma3, Psma5, Psmb2, Psmc2, Psmd5, Psmg1, Pspc1, Ptcd2, Ptpn4, Ptpra, Ptprr, Pwp1, Pyroxd1, Rab11fip2, Rab3b, Rab3gap2, Rab40b, Rab6a, Rabl3, Rad1, Rad17, Rad18, Rad50, Ralgapb,
Ramacl, Ranbp17, Rap1gds1, Rasa1, Rasal2, Rasgrf1, Rasgrp1, Rbbp9, Rbm12, Rbm25, Rbm3, Rbsn, Rcan2, Rcor3, Reps1, Rfc3, Rfx8, Rgs4, Rgs7, Rgs7bp, Ric1, Riiad1, Rims1, Rint1, Rlf,
Rmp64, Rnf14, Rnf150, Rnf38, Rngtt, Rnls, Rnmt, Robo2, Rpap3, Rpe, Rpgrip1l, Rph3a, Rpl7l1, Rrm1, Rrm2b, Rsrc1, Rtca, Rtkn2, Rufy2, Rufy3, Rundc1, Ryr2, Ryr3, Samd12, Samd13,
Sar1a, Sc5d, Scaf8, Scfd2, Scg2, Schip1, Sclt1, Scn11a, Scn2a, Scn8a, Scoc, Scrn3, Scyl3, Sdad1, Sdhaf4, Sdhc, Sec22a, Sec22b, Sec23a, Sec23ip, Sec61a2, Sel1l, Selenoi, Sema6d, Senp6,
Serac1, Serinc1, Serinc3, Sertad4, Sfpq, Sftpa1, Sgip1, Sgtb, Siah3, Slc12a6, Slc16a14, Slc23a2, Slc25a15, Slc25a16, Slc25a27, Slc25a32, Slc25a36, Slc25a40, Slc30a9, Slc35b4, Slc37a3, Slc38a1, Slc39a10, Slc39a9, Slc4a10,
Slc4a1ap, Slc4a8, Slc6a15, Slc7a14, Slc8a1, Slfn5, Smim14, Smim17, Snap25, Snapc3, Snrpa1, Snx4, Sorcs3, Sorl1, Spata7, Spcs1, Spcs3, Spin1, Sprtn, Srbd1, Srd5a1, Srp72, Srpk2, Sst, St6gal2,
Stam, Stambpl1, Stard6, Stat1, Stau2, Stox2, Stx12, Stx17, Stxbp5l, Sucla2, Supt7l, Syap1, Synj1, Syt11, Tab3, Taf2, Taf4b, Taf9b, Tarbp1, Tasp1, Tatdn3, Tbc1d19, Tbc1d31, Tbc1d9, Tbcel,
Tbl1xr1, Tcerg1, Tcp11, Tcp11l1, Tdg, Tdp1, Tdrkh, Tecta, Terf1, Tfcp2, Thnsl1, Timm10b, Timm23, Tmed4, Tmeff1, Tmem128, Tmem18, Tmem231, Tmem33, Tmem62, Tmod2, Tmx3, Tmx4, Tnni3k, Tomm20,
Top2b, Topbp1, Tor1a, Tph1, Tram1l1, Trappc11, Trappc13, Trappc6b, Trappc8, Trdmt1, Trim23, Trim66, Trim9, Trmt11, Trmt9b, Trpc1, Trub1, Tsn, Tspyl5, Ttc13, Ttc14, Ttc21b, Ttc3, Ttc8, Ttf1,
Tube1, Txndc15, Txndc9, Tyrp1, Ube3a, Ublcp1, Ubp1, Ubqln1, Ubr3, Uchl5, Uggt2, Unc79, Unc80, Uqcc1, Uqcrc2, Uso1, Usp13, Usp14, Usp33, Usp9x, Usp9y, Ust, Utp23, Utp25, Vamp4,
Vamp7, Vapb, Vezt, Vma21, Vps13b, Vps36, Vps4b, Vps50, Vps8, Vrk1, Vta1, Vwa8, Vwc2, Wars2, Wbp11, Wdhd1, Wdr12, Wdr17, Wdr3, Wdr35, Wdr44, Wdr47, Wdr7, Wdr77, Wdr88,
Xkr4, Xkr9, Xpo7, Yme1l1, Ywhaz, Zbbx, Zbtb24, Zbtb8a, Zc2hc1a, Zc3h13, Zdhhc23, Zfp28, Zkscan7, Zmym4, Zranb3, Zswim2, Zwilch, Zyg11b

Gene set: PD Down-Regulated Genes In Human Prefrontal Cortex PMID29375298
Study: PMID:29375298
